# Tranexamic Acid-2000 mg/kg in CMC-Rat-Heart-5d

Organism: Rattus norvegicus
Source: Enrichr library DrugMatrix
Set type: genes differentially expressed in rat or human cells and tissues after a compound
Resource: https://ntp.niehs.nih.gov/drugmatrix/

Up-regulated or higher (298):
Dot1l, Timm13, Cstb, Popdc2, Col4a5, Nedd8, Rps11, Spsb1, Slain2, Diaph1, Lcp1, Csrp1, Nrep, Myadm, Glod5, Cx3cl1, Tagln2, Stt3b, Lyve1, P2rx5, Hspa8, Chchd3, Tgm2, Tsc22d1, Abcf1,
Ldhal1, Rnasek, Map3k12, Jam2, Tm4sf4, Atp5mc1, Dstn, S100a9, Rpsa, LOC120101643, Scn7a, Ltap1, Rbpms, Map4k3, Rack1, Phlda3, Scp2, Ankrd13c, Aopep, Stat3, Mdh2, Sytl2, Sesn1, Casq2, Cdv3l1,
Gda, Atp5f1c, Ccn2, Eif4a1, Col6a1, Fth1, Esd, Cd44, Eif3h, Sod2, Ybx3, Cox7b, Sdcbp, Cpeb4, Vps25, Ece1, Nedd4, Slc25a4, Tnfrsf12a, Tmem252, Pecam1, Rps6, Dyrk2, Slc26a8, Tmem212,
Spag9, Sertad1, Btg2, Tubb4b, Pdp1, Ctla2a, Cops4, Scn4a, Ptpn11, Cand1, Klhl41, Plec, Cd36, Npm1, Wls, Laptm4b, Clu, Inhbe, Pecr, Rbm18, Gpx3, Tpt1, Vegfa, Cfl1, Ubl3,
Rbbp7, Rbm39, Pcca, Tspan3, Pld2, Dab2ip, Rps17, Ifngr1, Anxa1, Gbe1, Myh11, Pdlim3, Tpd52l1, Tacr1, Ppp1cb, Nudt4, P4hb, Dapk1, Zfp36, Gspt1, Arl8b, Nisch, Rps19, Ncoa1, Ndel1,
Hrg, Cdipt, Kank1, Med21, Acadm, Itgb1, Hipk1, Resf1, Fat1, Abcc3, Actn2, Spry1, Sln, Mtus1, Pitrm1, Nexn, Mxd4, Tnni3, Dnajc15, Ttn, Srsf5, Tob2, Nlgn2, Adamts1, Fmc1,
Cd48, Ciao2b, Depp1, Srgn, Lmod2, Tuba1b, Atp1b1, Hnrnpk, Vwf, Rbis, Anxa5, Brox, Iars1, Lhcgr, Hspe1, Postn, Dkk3, Prdx1, Flna, Dlat, Hmox1, Med1, Bzw2, Pitpnb, Ltbp4,
Cpt1b, Acadvl, Abcb6, Snrpel1, LOC690109, Gfpt2, Rnf10, Arf4, Mgp, Akt1, Hnrnpm, Cbfb, Dio1, Hbp1, Rpl39, Napg, Tnfsf12, Dync1i2, Vps51, Mfn2, Furin, Sh3bgr, Cidea, Alas1, Tcp1,
Gadd45a, Nek7, Ddx54, Cebpd, Mcrip2, Adora3, Fhl1, Fkbp1a, Zfp36l2, Ccng1, Adamts9, S100a4, Rpl23, Ivns1abp, Abra, Mrps23, Txndc12, Pmpca, Usp14, Alox15, Dync1li2, Uqcrh, Tagln, Smad5, Csrp3,
Enc1, Mfap5, Ccdc141, Cav1, Herpud1, Atp5f1d, Cyb5b, Ets1, Atf3, Wdr13, Akap12, Lmcd1, Mybpc3, Pdk4, Pdlim1, Tceal9, Rapgef5, Ehd4, Srsf11, Tcp11l2, Eif5, Tpm4, Cdk11bl1, Myh9, Pfdn5,
Igfbp5, Ptcd3, Rrad, Vps4a, Gask1b, Hmga2, Afg3l2, Arhgef7, Decr1, Cox8b, Cycs, Txnip, Ccl2, Wbp2, Hadhb, Vmp1, Rhoc, Tfrc, Dennd5a, Lgals3, Arl5a, Xirp1, Zfp189, Gdi2, Ppp2ca,
Vdac3, Trim35, Sparcl1, Stard10, Gclm, Eif5b-ps1, Rbp1, Tspan12, Eln, Ndufa5, Tmed2, Baiap2, Klf6, Bag3, Fgl2, Cdc50a, Rps20, Ppfibp1, Tgoln2, Fgf9, Ppp1r3c, Spcs3, Cltc

Down-regulated or lower (302):
Abhd18, Acaa2, Acadl, Acads, Acat1, Acsl1, Acta1, Adamtsl4, Ahdc1, Ak3, Akr1a1, Alas2, Amfr, Anp32a, Ap2m1, Araf, Arid2, Atp5mc2, Atp5mc3, Atp5pb, Atp6v0b, Atp6v1c1, Babam2, Bach1, Banf1,
Bckdk, Bgn, Bmal1, Bsg, Btbd1, C18h18orf32, C1qbp, C20h6orf136, Ca14, Cavin3, Cbx6, Ccnd2, Cd74, Cdc42, Cdc5l, Cdkn1a, Cep85, Chpt1, Churc1, Ciapin1, Cisd1, Cisd3, Ckm, Clic2, Clpx,
Clybl, Coa5, Cops6, Coq7, Cox10, Cox14, Cox17, Cox19, Cox5a, Cox7a2l, Crat, Cs, Ctbp1, Ctsf, Cuta, Cxxc5, Dcn, Dctn5, Ddi2, Ddx24, Ddx6, Dgcr6, Dhrs11, Dlc1, Dmac1,
Dnaja2, Dnpep, Doc2g, Dram2, Dsp, Dynll1, Echs1, Efnb3, Erp29, Etfb, Fabp4, Fbxo6, Fcf1, Fhl2, Fzd5, G0s2, Galnt2, Gfm1, Gja1, Gpc1, Gpsm1, Grn, Guk1, H1f0, Hadh,
Hand1, Hbs1l, Hcfc1r1, Hhatl, Hibadh, Hipk2, Hk1, Hmgn3, Hprt1, Hspb6, Hspb7, Htra3, Ibsp, Idh3g, Immt, Inpp5a, Irx4, Isoc2b, Itga7, Ivd, Kansl2, Kansl3, Kcnt1, Kgd4, Kmt2b,
Kpna3, Lamtor1, Lamtor2, Lamtor4, Ldha, Ldhb, Lgals1, Lias, Luc7l2, Lum, Lypla2, Lzts2, Macrod1, Maf1, Mavs, Mcee, Mgat3, Micos10, Miga2, Mims1, Mlycd, Mmp2, Mpc1, Mrpl17, Mrpl18,
Mrpl21, Mrpl28, Mrpl41, Mrpl42, Mrpl45, Mrpl9, Mrps14, Mrps16, Mrps33, Mrps35, Mrps5, Mrps9, Msh2, Msrb1, Mterf4, Myadml2, Myl3, Mylk3, Nap1l4, Napa, Ndufaf8, Ndufb10, Ndufb5, Ndufb7, Ndufb8,
Ndufs2, Ndufs6, Ndufs7, Nfib, Nipsnap1, Nme2, Nop10, Nr0b2, Ntmt1, Otud4, Oxa1l, Pabir1, Pccb, Pde4dip, Pdk1, Pdk2, Penk, Perp, Pgam1, Pgap6, Pgk1, Phldb1, Phospho1, Phpt1, Pkdcc,
Pkig, Pklr, Pkp2, Plekhf1, Pln, Plpp3, Pmm2, Pmvk, Ppp1r14c, Ppp1r9b, Ppp3ca, Prdx2, Prkra, Psma4, Psma5, Psmb7, Psmd13, Psmd4, Psme1, Psmg1, Pth2r, Ptp4a3, Pts, Puf60, Pyroxd2,
Qki, Rab11b, Rab12, Rab29, Rab3a, Raly, Rexo2, RGD1561117, RGD1564906, Rgs5, Rhot1, Rnf114, Rnf7, Rpl12, Rpl29, Rpl35a, Rpl6, Rpp14, Rps15, Rps3a, Rps8, RT1-Da, Rufy1, S100a1, Samm50,
Sccpdh, Sdhb, Selenow, Sert1, Skap2, Skic8, Slc12a7, Slc25a20, Slc25a3, Slc35f5, Slc48a1, Slpi, Smtn, Sod1, Sorbs1, Sorbs2, Sox18, Sptbn1, Srrm2, Stx7, Swi5, Tbca, Timm17a, Timm21, Tle5,
Tmem126a, Tmem14c, Tmem204, Tmem256, Tmem38a, Tmem41a, Tmem82, Tns1, Tpm1, Tprg1l, Trap1, Tubb5, Ube2b, Ube2g1, Urod, Usp7, Uxt, Vdac2, Vegfb, Vps29, Wipf3, Wsb2, Ybx1, Ypel3, Ywhag,
Zeb1, Zfp180
